# CPC009 MCF7 24H-BRD-K18726304-10.0

Organism: Homo sapiens
Source: Enrichr library LINCS L1000 Chem Pert
Set type: genes differentially expressed after treatment with a drug or compound
Resource: https://clue.io/

Up-regulated or higher (115):
- ABCA5 (ATP binding cassette subfamily A member 5)
- ABCA6 (ATP binding cassette subfamily A member 6)
- ABI2 (abl interactor 2)
- ACKR4 (atypical chemokine receptor 4)
- ACSBG1 (acyl-CoA synthetase bubblegum family member 1)
- ACTB (actin beta)
- ADCYAP1 (adenylate cyclase activating polypeptide 1)
- AKR1C1 (aldo-keto reductase family 1 member C1)
- AKR1C3 (aldo-keto reductase family 1 member C3)
- ALDH9A1 (aldehyde dehydrogenase 9 family member A1)
- ALDOA (aldolase, fructose-bisphosphate A)
- AMACR (alpha-methylacyl-CoA racemase)
- ANKRA2 (ankyrin repeat family A member 2)
- APEH (acylaminoacyl-peptide hydrolase)
- APOE (apolipoprotein E)
- APPBP2 (amyloid beta precursor protein binding protein 2)
- APRT (adenine phosphoribosyltransferase)
- ATG9A (autophagy related 9A)
- ATP2B1 (ATPase plasma membrane Ca2+ transporting 1)
- ATP2B2 (ATPase plasma membrane Ca2+ transporting 2)
- ATP2B3 (ATPase plasma membrane Ca2+ transporting 3)
- BAIAP2 (BAR/IMD domain containing adaptor protein 2)
- BBS4 (Bardet-Biedl syndrome 4)
- BET1 (Bet1 golgi vesicular membrane trafficking protein)
- BHLHE40 (basic helix-loop-helix family member e40)
- BLOC1S1 (biogenesis of lysosomal organelles complex 1 subunit 1)
- BNC2 (basonuclin zinc finger protein 2)
- BNIP3L (BCL2 interacting protein 3 like)
- BTN3A2 (butyrophilin subfamily 3 member A2)
- CALM1 (calmodulin 1)
- CASP10 (caspase 10)
- CASP6 (caspase 6)
- CAV1 (caveolin 1)
- CCHCR1 (coiled-coil alpha-helical rod protein 1)
- CCN2 (cellular communication network factor 2)
- CCR3 (C-C motif chemokine receptor 3)
- CCR9 (C-C motif chemokine receptor 9)
- CDC40 (cell division cycle 40)
- CDC42 (cell division cycle 42)
- CDK13 (cyclin dependent kinase 13)
- CDKN1B (cyclin dependent kinase inhibitor 1B)
- CDKN2D (cyclin dependent kinase inhibitor 2D)
- CFH (complement factor H)
- CGGBP1 (CGG triplet repeat binding protein 1)
- CHCHD7 (coiled-coil-helix-coiled-coil-helix domain containing 7)
- CHD4 (chromodomain helicase DNA binding protein 4)
- CKB (creatine kinase B)
- CLASP2 (cytoplasmic linker associated protein 2)
- CLEC1B (C-type lectin domain family 1 member B)
- CLEC4M (C-type lectin domain family 4 member M)
- COQ8A (coenzyme Q8A)
- CREB3L1 (cAMP responsive element binding protein 3 like 1)
- CSTF2 (cleavage stimulation factor subunit 2)
- CYP4B1 (cytochrome P450 family 4 subfamily B member 1)
- DDB2 (damage specific DNA binding protein 2)
- DNAI2 (dynein axonemal intermediate chain 2)
- DNAJC22 (DnaJ heat shock protein family (Hsp40) member C22)
- DPM2 (dolichyl-phosphate mannosyltransferase subunit 2, regulatory)
- ECHDC1 (ethylmalonyl-CoA decarboxylase 1)
- EDEM3 (ER degradation enhancing alpha-mannosidase like protein 3)
- ERAP1 (endoplasmic reticulum aminopeptidase 1)
- ESR1 (estrogen receptor 1)
- FBLN1 (fibulin 1)
- FBXO24 (F-box protein 24)
- FERMT2 (FERM domain containing kindlin 2)
- FOXC2 (forkhead box C2)
- GBE1 (1,4-alpha-glucan branching enzyme 1)
- GBX2 (gastrulation brain homeobox 2)
- GDF10 (growth differentiation factor 10)
- GNL3L (G protein nucleolar 3 like)
- GOLGA2 (golgin A2)
- GRIN1 (glutamate ionotropic receptor NMDA type subunit 1)
- GULP1 (GULP PTB domain containing engulfment adaptor 1)
- HEMK1 (HemK methyltransferase 1, mitochondrial release factors N(5)-glutamine)
- HESX1 (HESX homeobox 1)
- HLTF (helicase like transcription factor)
- HNRNPH2 (heterogeneous nuclear ribonucleoprotein H2)
- HSPA13 (heat shock protein family A (Hsp70) member 13)
- HTR3A (5-hydroxytryptamine receptor 3A)
- IGKC (immunoglobulin kappa constant)
- IL21R (interleukin 21 receptor)
- ITCH (itchy E3 ubiquitin protein ligase)
- KBTBD2 (kelch repeat and BTB domain containing 2)
- KCNK5 (potassium two pore domain channel subfamily K member 5)
- KCNK7 (potassium two pore domain channel subfamily K member 7)
- KPNA6 (karyopherin subunit alpha 6)
- LAX1 (lymphocyte transmembrane adaptor 1)
- LEPR (leptin receptor)
- LHCGR (luteinizing hormone/choriogonadotropin receptor)
- MAP3K12 (mitogen-activated protein kinase kinase kinase 12)
- MELK (maternal embryonic leucine zipper kinase)
- MFNG (MFNG O-fucosylpeptide 3-beta-N-acetylglucosaminyltransferase)
- NCOA3 (nuclear receptor coactivator 3)
- NOSIP (nitric oxide synthase interacting protein)
- NPRL3 (NPR3 like, GATOR1 complex subunit)
- NUP214 (nucleoporin 214)
- NVL (nuclear VCP like)
- OPLAH (5-oxoprolinase, ATP-hydrolysing)
- OR7C1 (olfactory receptor family 7 subfamily C member 1)
- PGGT1B (protein geranylgeranyltransferase type I subunit beta)
- PPP1R17 (protein phosphatase 1 regulatory subunit 17)
- PROS1 (protein S)
- PTMA (prothymosin alpha)
- RAD50 (RAD50 double strand break repair protein)
- SEC61A2 (SEC61 translocon subunit alpha 2)
- SH3BP5 (SH3 domain binding protein 5)
- SLC35B1 (solute carrier family 35 member B1)
- SNTB2 (syntrophin beta 2)
- UBQLN2 (ubiquilin 2)
- ZNF783 (zinc finger protein 783)
- ZNF79 (zinc finger protein 79)
- ZNF83 (zinc finger protein 83)
- ZNHIT2 (zinc finger HIT-type containing 2)
- ZNHIT6 (zinc finger HIT-type containing 6)
- ZWINT (ZW10 interacting kinetochore protein)

Down-regulated or lower (127):
ABHD2 ACOT13 ACTB ACTR5 ADAM5 ADCY1 ADGRE3 ADGRE5 ADRB2 ADSS2 AEBP1 AMBRA1 AMD1 AMH ANKHD1 ANKLE2 ANKRD2 ANKRD27 ARHGDIB ARIH2 ARL1 ARMC8 ARRB2 ASS1 ASTN1
ATP2A3 ATP5MJ ATP6V0A1 ATP6V1D ATP8B4 BABAM2 BAD BCAR3 BCL6 BTN3A1 C2CD2 CACNA1I CACNA2D1 CACNG1 CACNG2 CALR CBS CCNC CD84 CD86 CDC16 CDKL5 CENPA CES3 CHD9
CHRNA5 CLTCL1 CNOT4 COA1 COCH COX5B COX7C CPA2 CRIPT CRK CRYBB1 DBN1 DEGS1 DUSP3 EAF2 EED EFHD1 EIF1 ELF5 FERMT2 FGF18 FOLH1 FRAT1 FRAT2 FTSJ1
GABRG2 GAS7 GFI1B GJB5 GK GNAS GNPDA1 GPATCH3 GPX7 GUCY1A2 H2AC4 H2AC6 HAL HGF HHLA1 IGF2R IKBKE IQCH JMJD6 KCNK15 KIFBP KLK13 KRT10 LAGE3 LRRC41
LSR MSH6 MYL9 NRIP3 NTRK2 OXCT1 P2RY2 PATJ PCLAF PPIC PPID PPP1R13B PSME2 PTPN13 PTPRC RGS9 RPL39L SLF2 SMNDC1 SNCA STAT5B TIMM17B TOX4 TP53BP2 TRAM2
ZC2HC1C ZFAND5
